PPARG (DataSet_03_214)
Homo sapiens, KnockTF

Method: differential expression after knockdown or knockout of a transcription factor or cofactor; direction is not given

Most changed genes, in the source's order (500):
MEOX2, GAL3ST3, GPD1, RPTN, LUZP4, ELOVL4, KLHDC8A, CHGB, CFHR5, OR2T10, KRTAP9-3, NEUROD4, NIPAL4, TAAR9, SOX11, TNC, PCOLCE2, TEDDM1, CCL22, TSPAN12, PPARG, SLC16A14, CCDC144NL, MAGEA9, DNASE1L3,
CFHR2, MMP3, SPOCD1, BPY2B, NANOG, ART4, C1orf146, ZNF454, ALOX12, PTPRF, IL13RA2, LRIT2, MNX1, PCDHB16, SMC1B, DMRT2, TPD52L1, PNPLA3, WNT8B, NMBR, OR6C4, CTCFL, DLGAP2, NOTUM, ASZ1,
GSDMC, PCDH8, STRA8, ME3, CEP126, NEFL, NAGA, BAAT, HOXC12, TDH, S100A5, PODXL, EDDM3A, GRM6, FABP4, KCNA5, ANKRD55, SIX1, MMP16, CRISP1, HRNR, LUZP2, VCAM1, SRY, OVCH2,
BHMT, FAM13A, CHRNA9, MS4A7, TBPL2, KREMEN2, SNORD113-2, MYH4, PRORSD1P, MPP7, SNORD115-1, FHDC1, PCDHA13, REG1A, C2orf66, FBLN2, GPA33, KRT5, XAGE2, FAM89A, ASB16, PI15, TLX3, TIMP3, TCF24,
STEAP3, LOC644669, MOGAT1, STC2, BECN1, SLC7A5, COX6A2, SCN3A, OR5H15, ANO4, OR5D14, DKK2, IL7R, CCL13, TNFSF15, OR2M7, AMDHD1, CDON, MCF2L2, GPR33, WFDC10A, ACMSD, S100A16, TMEM119, CD36,
SERPINA9, PODNL1, CXCR5, PROC, FAM135B, OR51F2, NEFM, OR10A5, ZIC2, PCDHA4, PGK2, OR10G7, IL1R2, SLC12A3, NPBWR2, GZMA, SNORD103A, OR4M1, SCNN1G, OR9Q2, NXPH1, FAM9B, IRX1, PNLIPRP3, TRIB3,
DYDC2, DUSP13B, MYL3, OVOL2, AVPR1A, FAM9C, CHI3L2, DYDC1, HOXC8, ZNF483, PLA2G2F, CLDN8, IL20, IL4, DBX2, DMC1, NEBL, XIRP2, OR10J5, S100P, ALCAM, CCKAR, PRELP, WIF1, RBM46,
SPDYE1, NT5DC2, SERPINB4, MYH8, C14orf39, TEK, PDGFRL, CCL7, FAM120A2P, SOX14, KCNS2, OR51A4, TBC1D28, MGAT3, DLX5, CHPF, SLC26A10P, RHCG, ACTC1, FCER1A, FCRL2, OR2C1, WFIKKN2, MMRN1, BTBD17,
MS4A14, RBP1, PLEKHA6, ST8SIA2, SNORD29, NMUR1, OR1L1, WFDC11, CGA, ECSCR, SPIRE2, SLC27A6, PRAMEF20, PKP2, C22orf23, TMC7, COL4A3, CA9, INSL5, LOC730668, CLDN1, RRAD, LCT, CFL2, OR52E4,
WIPF3, CXCL5, MYBPH, IGFBP5, DEFB110, EMP2, NMD3, DEFB126, MAGEB6, TEX14, SH2D5, RNASE10, C5orf46, POT1, A1CF, NFATC4, ISYNA1, HSD11B1, NEUROG2, SEL1L2, TOP2A, PLG, KCNK10, PABPC4L, ACSM2A,
MTMR11, OR10R2, S100A7P3, C12orf71, MACC1, OR11H6, GDPD1, SPATA24, OR1Q1, OR2T11, GNB1, SPACDR, RASD2, ADRB1, PRG4, DMRTC1, SLC15A5, AGTR1, CAMK2B, HBE1, APOBEC3A, SNORD114-27, DACT3, TAS2R1, RASL10A,
SCGN, KCNK13, PRRX2, HSF5, MAFF, CBFA2T3, PLA2G12B, PPFIA2, CENPA, SLC1A6, KLRC3, SLC16A2, CNTN4, MUC15, BMX, CHIA, DPYSL3, CSGALNACT1, EXTL1, TMED11P, UGT1A8, ZP1, HMMR, AANAT, THG1L,
NMB, OR2W3, DGCR5, PLXNB3, KLRC1, TSHZ2, SVOPL, GPR52, GLDN, CALHM3, FN1, TNIP3, TNFRSF9, CSMD3, NACAD, EHD2, ZNF479, TAMALIN, SLC36A2, SIGLEC10, PHACTR1, ZFP42, TTTY21, GJB4, PCA3,
GPR34, LRCH2, TAC1, MYADML, PCNAP1, IL2, ARHGAP29, PRAMEF10, DPP4, ELF5, ANKS4B, G6PC2, SPAM1, OR10W1, CRIM1, MIR646HG, GPR142, SYT11, CHRD, TLR4, CAMK4, CETP, SLC22A6, FIGN, ASB2,
TNFAIP6, NPY, PCDHGB2, PROX1, WWTR1, NPTX1, SDR16C5, CCDC83, PEG10, GXYLT2, IRS2, ERAP1, VGF, THY1, OR10X1, PRM1, FGB, RORA, SLC41A1, TSLP, ABCG2, TMEM154, CCDC68, RBMXL3, STAR,
TUBA8, CYP26A1, DTX4, GOLGA7B, DRD3, SLC27A2, FGFBP1, STAC2, CLNK, PCDHA1, KCNV1, SNORD114-8, LRRTM1, TSPAN6, EN1, CBLN4, PNPLA1, LHCGR, PRSS30P, CCL1, MAGEA10, CFAP161, IVL, HOXB6, GABRG1,
STEAP1, ZNF473, GPR83, CD226, ZNF503, KRT79, SLC17A3, OR13D1, ELOVL7, NCKAP5, GKN1, PDZK1, HEATR4, C1QTNF7, LINC02872, PLA2G4D, CLDN17, PAX9, HSFY2, BCAR3, OR8B2, OR5B2, PROP1, CCL2, RCVRN,
BMP15, HOXA3, HAND1, ID4, C1QL3, PTH, TRIM72, TDRD1, SELL, LTBP1, SERPINI2, ADGRA2, IL12A, CSPG4, ASB17, FAM41C, LOC646268, CRYGN, KCNH7, DRAM1, IL17RD, LIPJ, EDN1, DCST1, SERPINF1,
FOXF2, IFNE, SACK1D, GDF3, PKNOX2, NEUROG1, FEZ1, AICDA, ZSWIM2, HIGD1C, NEUROD1, EGR1, CARD16, HBA2, SNORD115-3, CKAP2L, CHST2, PIRT, AKR1B1, C15orf32, SPP2, ELAVL2, TACR1, FBXO39, CPEB1,
AGRP, IRAG1, RFPL4B, POLR3E, OR4N2, BCL10, LOC340074, HEY2, LOC400940, OSM, PALMD, GAL3ST4, ARHGAP20, TBX4, SLC13A5, IL12RB2, TRPM5, TUBB1, H4C7, MMP13, DEPDC1, WT1, SLC38A11, LRRTM3, NLRP12
